Gene set: dacarbazine-1762
Species: Homo sapiens
Database: Harmonizome dataset CMAP Signatures of Differentially Expressed Genes for Small Molecules
Set type: small molecule perturbation
Association: gene-small molecule associations by differential expression of gene following small molecule perturbation
Measurement: gene expression by microarray

Increased expression (98):
AAK1, ACIN1, AKAP6, ASPH, BCAT2, BLTP1, CACNB1, CACNG4, CAPN10, CBX6, CDS2, CEACAM7, CPNE1, CPT2, DBF4, DGCR8, DUS2, DXO, ELK1, ELMO2, ERCC8, ESRRA, FAAP100, FANCA, FBLN1,
FMOD, GATD3, GCDH, GEMIN4, GINS3, GPSM3, HDAC5, HP, HSPBP1, IFFO1, IFITM3, ING4, KLHL21, LAT2, LMTK1, LPCAT1, LRP3, LSM12, MAGED2, MCF2L, MFSD12, MLYCD, MPV17, MPZL1, MRTFB,
MSRB1, MT3, MYT1, N4BP1, NDE1, NEFH, NELFE, NR4A3, OGDH, ORC4, OSBPL1A, PADI4, PAFAH1B3, PDCD11, PEPD, PLEK2, PRDM4, PRKCA, PTGES, RABIF, RHOT2, RPAP1, RPAP2, RPL18, RUNX1,
S100A12, S100A9, SAG, SETDB1, SF3A2, SLC11A1, SLC12A2, SLC25A16, SLC29A2, SLC9A1, SLIT2, SPG7, SPN, SRCAP, SRSF7, TAOK2, TFDP2, TIMM17B, TINF2, TMED1, TRMT61A, UBE3A, WSB2

Decreased expression (98):
ACOT8, SERPINB10, ZNF721, AP5S1, NEAT1, FAAP24, FRAT1, MBIP, ATXN2, DPH2, GNG10, MRPS15, RASA2, B3GNT2, BTNL3, EIF2S3, CLK1, DSN1, GMCL1, ZNF143, FAM222B, CD9, SLCO4A1, FLCN, DPYD,
ITGAV, EMC2, CDK2AP1, KIAA0894, ASAP1, TOPORS, ANKRA2, MON1B, PEX26, MCRS1, TMEM45A, PCTP, KIFAP3, BTBD1, SHOC2, ZNF175, MED17, GPR27, DNAJA4, IKZF5, RSF1, NAA50, RAB17, MRPL42, ELP3,
DIXDC1, ASH1L, CD69, NT5E, ZNF562, SFXN1, ABL1, PJA1, KIF3B, XPC, TMEM53, PNPLA6, MINDY1, EXOC5, CCDC47, ECT2, HK1, BCOR, ANKS1A, COMMD10, HIRA, DNAJB14, SREK1, ABT1, GDI1,
FGF4, RELB, PRPF39, SCML1, DNAJC7, VPS39, HAL, FOXJ2, NMD3, CRY1, IRF7, RAPGEF6, DAZAP1, SPIN1, CHIC2, MICB, SNAPC1, KIFC1, FYCO1, ALPK1, PCDHGB5, CIDEB, FUBP3
